Gene set: STK39 knockdown 96h HA1E
Species: Homo sapiens
Database: Enrichr library L1000 Kinase and GPCR Perturbations
Set type: genes differentially expressed after knockdown, knockout, mutation or overexpression of the named gene
Resource: https://clue.io/

Up-regulated or higher (300):
ADAM20 ADAM22 ADAM30 ADCK2 ADCY1 AFF2 AGAP2 ALK AMOT ANAPC1 ANKLE2 ANKRD26 ANKRD36BP2 AP3S2 AP4E1 APBA1 APBA2 AQR ARL15 ARL4D ASCL2 ASH1L ASIC2 ATG4B ATOH1
ATXN7L1 ATXN8OS AVL9 B3GALT1 B3GAT1 BTG4 BTNL2 BTRC CA5A CA8 CABP5 CADM4 CAMK2A CC2D1A CCDC82 CCNK CCZ1 CDH20 CDK13 CDK2 CDK5R1 CEACAM6 CEBPA CIITA CLP1
CNOT3 CNOT4 CRHR2 CSAD CTAGE1 CXXC1 CYLC1 DHODH DMWD DOCK9 DOP1B DPF1 DPF3 DPP6 DST DUSP13B DUSP21 EEA1 EHMT2 ERCC4 EYA3 FAF1 FANCC FOXA2 FOXD3
FOXE1 FOXJ2 FOXN3-AS2 FRS3 GALR2 GLP2R GNAT1 GNL3LP1 GPHN GPR135 GPR32 GRM7 GRM8 GTF3C1 GTF3C2 H2AJ H2BC11 HCRT HDAC6 HIPK3 HLA-DRB6 HNF4A HNF4G HOXD13 HS2ST1
HTR1E IFNA21 IFNA6 IKBKB IKZF2 ILF3 ING2 INHBC IPO8 IQCE ITGB3 JAKMIP2 KCNA2 KCNAB3 KCNIP1 KDM4C KIAA0509 KIAA1549L KIF5A KLHL20 KMT2D KPNA1 KRT38 KRT84 LARGE1
LBX1 LIM2 LIN7B LINC01558 LINC01963 LIPE LOC441204 LRFN3 LRP1B MAD1L1 MAP3K4 MAS1 MC2R MCM3AP MDM2 MED9 MFAP3L MKRN3 MKS1 MLLT1 MLNR MOGAT2 MTOR MTSS2 NACA
NASP NCOR1 NDUFS3 NEK1 NFKB2 NMBR NPAP1 NPHP4 NPY2R NRP1 NUDT7 NUP133 NXF1 OR1F2P OR3A2 OR5I1 OR7A17 OR7C1 OSBPL10 PAPOLG PASK PAX4 PCNX2 PDE6D PDPK1
PDPR PHLPP2 PIDD1 PIP4K2B PLA2G2E PLEKHG6 PLEKHH3 POLR2A POLRMT PPARA PPARD PPIA PPP1R10 PPP5C PRKACG PRO2012 PRPH2 PRPS1L1 PRY PSPN PTGS2 PXN R3HDM1 RACK1 RASAL2
RASSF8 RFX1 RGS6 RITA1 RLBP1 RMND5B RNASEL RNF139 RPL10 RPL37 RPL3L RPL41 RPL7 RPL9 RPS10 RPS18 RPS23 RPS24 RPS28 RPS4X RRN3P1 RUFY1 RXRB S100A5 S100G
SAFB SBF1 SCAPER SCGB2A1 SCN4A SCN5A SCUBE3 SHANK1 SLC28A2 SLC39A9 SLC6A2 SMCP SMIM2 SNRNP200 SOCS7 SOX30 SPRYD7 SPSB3 SRGAP3 SRRT SSTR1 ST6GALNAC2 TAAR3P TAFAZZIN TAS2R13
TBC1D10B TBCD TBX19 TCL6 TDRD3 TECTA TGFA THRB TLL2 TMC6 TMEM187 TNK2 TNKS TOP3A TP63 TPT1 TRAV8-3 TRGV5 TRIP11 TSSK2 TTTY2 TUBGCP2 TYW1 UBE2D2 UBQLN3
URB1 USP29 USP39 VENTXP1 VPS13B VPS53 WAS WDFY3 WIF1 WNT1 WNT10B XIAP XRCC1 XYLB YTHDC2 ZCCHC14 ZIC4 ZKSCAN8 ZNF227 ZNF318 ZNF343 ZNF391 ZNF460 ZNF484 ZNF614

Down-regulated or lower (300):
KCNA10, CHRNA2, FFAR3, TREM1, GP9, WDR55, SLC4A2, GLI3, SNCG, KRT37, DDI2, BMP3, ADNP2, ZNF639, PIK3R2, CCDC57, MBTD1, AGRP, SPTBN4, POLL, NFRKB, CALCOCO2, ONECUT1, DNAJC16, SLC34A1,
LGI2, THNSL2, ELL, PCYT1B, GPT, ASB6, MTHFR, KLK1, CENPO, SPART, ZKSCAN5, AUNIP, APOL2, LOC100131532, SP140L, MTRF1L, TUBB6, SLC5A5, TCEAL4, PIAS2, MMP17, UBE2O, SAA3P, MRPL49, CFAP70,
SNX4, P3H2, ZC3H15, CSPP1, VCL, ANAPC13, DAGLA, TLX2, CCN2, PPP2CB, HRH3, TMUB2, GPX5, TUBA3C, HSD17B3, IFT54, SSTR5, POLR2L, RARB, MICA, MGAT5, RAB14, MTF2, EFCAB11, COPS5,
GOSR2, MCAM, KLHL36, TTC38, PRODH2, ITSN1, ANAPC2, EIF5, RBFOX2, P2RX3, MAU2, HYMAI, MUL1, ACADVL, AVP, NOP14-AS1, CYP20A1, TRIP4, NEU2, TNPO2, POLR3F, NXPH3, ARCN1, FABP2, TYMS,
CCN1, TTC28, CALD1, ALLC, WIPI2, MRM1, RBM17, GPN3, ZNF174, OPRL1, FAM66D, RPL35A, SCGB1D2, GON4L, UBR4, MRTFA, NBR2, ESRRA, IQCC, RIF1, EVC, CES1P1, FSTL3, HDHD3, VPS33A,
ULK2, SPN, SLC6A7, ZNF468, HACL2, BICDL1, VGLL3, RBM12B, CRH, FBXW4P1, NKAPD1, DNAJB12, EXOG, SLC9A5, DDO, CRIP1, SENP5, CTDP1, STK38, NUP88, CCDC134, KNOP1, MRPS14, MAPRE2, KRT33B,
RNF13, CACNA1B, PCDHB17P, EMILIN1, RAB40AL, ODR4, CYP2A7P1, SFRP5, ESPN, MBL1P, TBX6, TRAF2, CCN4, PDLIM4, TPM1, PRR34, PHLDB1, TMEM74B, IGHA1, HSF4, VEZT, ZNF358, PTPRF, PYGL, CIZ1,
H6PD, NOS2, GP6, FUT5, POLR1E, VPS4B, PAX9, ABHD8, YWHAH, NCDN, GPR107, SAP30, CHAT, SGCD, HMGXB4, LOC202181, PLD2, CRYGC, GGTLC2, CNGB3, GNAQ, LOC729164, GPR27, PHTF1, ZNF202,
TRMT61A, RAI1, PHC3, ABCC8, DNAJC4, PRDX6, MVK, VPS13A, MRPL2, CBY1, DAP3, ACKR2, MAP3K20, TTC23, SLC6A11, KLHL29, NCK1, WARS2, COL4A3, CYP2A13, ZMAT5, C14ORF56, IBTK, NGB, LPAR4,
SULT4A1, OTUD7B, APBB1, COX10, GOLGA2, PGRMC1, TXNRD2, ZKSCAN7, ATF4, CDKL5, C22orf31, APOC4, NPPB, LOC79999, SYDE1, ANXA11, NAA35, AMN, SLC66A1, TRPC4, ASPHD1, USP46, ZSCAN2, SMG5, PFN1,
FKBP4, GJA8, NLRP1, ADAM19, IFNAR2, VPS4A, SLC7A4, KIF1C, NRXN3, VIM, SNX29P2, GRIN2C, HCN2, RYBP, CTIF, STK26, CHRNB2, MTNR1B, TEAD3, CDK1, ELOVL1, SLC12A4, STMN3, APCS, CCL23,
CSRP1, FLJ11710, PDCL, PSMD1, KCNC4, PYGO1, MED27, HEYL, MRPL35, RHEB, RCE1, DUS2, CHAC1, THAP3, L3MBTL1, RNF121, E2F3, NECAB3, ALG13, ZNF362, FOXP3, MYF5, DYM, DNAAF8, CD5L
